Gene set: Apalutamide_A-172
Species: Homo sapiens
Database: Harmonizome dataset Tahoe Therapeutics Tahoe 100M Perturbation Atlas
Description: Apalutamide perturbation in A-172 cell line (Tahoe Therapeutics)
Set type: drug perturbation
Association: gene-drug perturbation associations by differential expression of gene following drug perturbation
Measurement: gene expression by RNA-seq

Increased expression (100):
- DCBLD2 (discoidin, CUB and LCCL domain containing 2)
- SPARC (secreted protein acidic and cysteine rich)
- IGFBP3 (insulin like growth factor binding protein 3)
- SERPINE1 (serpin family E member 1)
- GAPDH (glyceraldehyde-3-phosphate dehydrogenase)
- TRIO (trio Rho guanine nucleotide exchange factor)
- ANXA2 (annexin A2)
- LDHA (lactate dehydrogenase A)
- FNDC3B (fibronectin type III domain containing 3B)
- CD44 (CD44 molecule (IN blood group))
- AKAP12 (A-kinase anchoring protein 12)
- ZFP36L1 (ZFP36 like 1 zinc finger CCCH-type)
- ABL2 (ABL proto-oncogene 2, non-receptor tyrosine kinase)
- PLOD2 (procollagen-lysine,2-oxoglutarate 5-dioxygenase 2)
- UBC (ubiquitin C)
- SPTBN1 (spectrin beta, non-erythrocytic 1)
- HSP90AB1 (heat shock protein 90 alpha family class B member 1)
- RTN4 (reticulon 4)
- PODXL (podocalyxin like)
- RSAD2 (radical S-adenosyl methionine domain containing 2)
- PKM (pyruvate kinase M1/2)
- UAP1 (UDP-N-acetylglucosamine pyrophosphorylase 1)
- ABCA1 (ATP binding cassette subfamily A member 1)
- DST (dystonin)
- IFIT3 (interferon induced protein with tetratricopeptide repeats 3)
- ADAM9 (ADAM metallopeptidase domain 9)
- IQGAP1 (IQ motif containing GTPase activating protein 1)
- FLNB (filamin B)
- MAP1B (microtubule associated protein 1B)
- POTEF (POTE ankyrin domain family member F)
- DLG1 (discs large MAGUK scaffold protein 1)
- HSP90B1 (heat shock protein 90 beta family member 1)
- COL5A2 (collagen type V alpha 2 chain)
- HSP90AA1 (heat shock protein 90 alpha family class A member 1)
- ELL2 (elongation factor for RNA polymerase II 2)
- MYH9 (myosin heavy chain 9)
- YWHAQ (tyrosine 3-monooxygenase/tryptophan 5-monooxygenase activation protein theta)
- ERO1A (endoplasmic reticulum oxidoreductase 1 alpha)
- OPTN (optineurin)
- SOX9 (SRY-box transcription factor 9)
- BHLHE40 (basic helix-loop-helix family member e40)
- TSC22D2 (TSC22 domain family member 2)
- ANKRD11 (ankyrin repeat domain 11)
- STAT1 (signal transducer and activator of transcription 1)
- HILPDA (hypoxia inducible lipid droplet associated)
- PICALM (phosphatidylinositol binding clathrin assembly protein)
- RND3 (Rho family GTPase 3)
- FTH1 (ferritin heavy chain 1)
- KLF7 (KLF transcription factor 7)
- CDH2 (cadherin 2)
- CENPF (centromere protein F)
- PDIA3 (protein disulfide isomerase family A member 3)
- SLC8A1 (solute carrier family 8 member A1)
- MB21D2 (Mab-21 domain containing 2)
- EIF4G2 (eukaryotic translation initiation factor 4 gamma 2)
- ASPH (aspartate beta-hydroxylase)
- SEPTIN7 (septin 7)
- P4HA1 (prolyl 4-hydroxylase subunit alpha 1)
- ADM (adrenomedullin)
- NDRG1 (N-myc downstream regulated 1)
- COPA (coat protein complex I subunit alpha)
- GLS2 (glutaminase 2)
- TNFRSF10B (TNF receptor superfamily member 10b)
- TNIP1 (TNFAIP3 interacting protein 1)
- RUNX1 (RUNX family transcription factor 1)
- TPM3 (tropomyosin 3)
- B2M (beta-2-microglobulin)
- LAMC1 (laminin subunit gamma 1)
- SEMA3C (semaphorin 3C)
- MYOF (myoferlin)
- ZNF292 (zinc finger protein 292)
- SAMD9 (sterile alpha motif domain containing 9)
- EGLN1 (egl-9 family hypoxia inducible factor 1)
- IL6ST (interleukin 6 cytokine family signal transducer)
- CTNNA1 (catenin alpha 1)
- ITPRID2 (ITPR interacting domain containing 2)
- TFG (trafficking from ER to golgi regulator)
- ZNF207 (zinc finger protein 207)
- VCL (vinculin)
- C1D (C1D nuclear receptor corepressor)
- DYRK1A (dual specificity tyrosine phosphorylation regulated kinase 1A)
- LRRFIP1 (LRR binding FLII interacting protein 1)
- XPO1 (exportin 1)
- MSN (moesin)
- NFE2L1 (NFE2 like bZIP transcription factor 1)
- ITGB1 (integrin subunit beta 1)
- COL4A1 (collagen type IV alpha 1 chain)
- ANXA5 (annexin A5)
- HELZ (helicase with zinc finger)
- NHS (NHS actin remodeling regulator)
- YWHAG (tyrosine 3-monooxygenase/tryptophan 5-monooxygenase activation protein gamma)
- FXR1 (FMR1 autosomal homolog 1)
- SPTAN1 (spectrin alpha, non-erythrocytic 1)
- UBQLN1 (ubiquilin 1)
- MBNL2 (muscleblind like splicing regulator 2)
- PALM2AKAP2 (PALM2 and AKAP2 fusion)
- AKT3 (AKT serine/threonine kinase 3)
- AFF4 (ALF transcription elongation factor 4)
- ADAM17 (ADAM metallopeptidase domain 17)
- P4HB (prolyl 4-hydroxylase subunit beta)

Decreased expression (100):
TMSB10, ADAMTS6, VIM, MT2A, HLA-B, KCNQ5, SUCNR1, COL1A2, ABI3BP, CDH13, AHNAK, ZBTB20, FBXL7, SCD, SLC25A37, MRPS6, RABGEF1, PRSS23, TM4SF1, TTC3, SERPINE2, FRMD5, RPS19, PTMA, JAZF1,
DHRSX, SEMA5A, LMNA, RPL12, CDK13, EHBP1, FRMD4A, RPLP2, FN1, RPL36, ARL6IP1, SYT1, TBCA, EXT1, RPS3, TMSB4X, TPST1, HLA-E, SLC38A2, ID1, RBMS3, RPS6KA2, CHD9, HOXD10, LOX,
ACTG1, PRRX1, ANKIB1, MT1X, COL5A1, RPL37A, CUX1, ZCCHC7, COL1A1, SOD2, SLC5A3, RPL31, LDLRAD4, TCF12, PTPRF, HNRNPH1, RPS27A, RPL32, FAM114A1, VTI1A, SLC39A11, EGFR, MRC2, BCAS3, COL3A1,
CCND1, MBD5, PDE4D, CAVIN1, CDK14, CALM1, CD59, RPL35A, HLCS, ZXDC, EFNA5, LOC102724023, RPS8, RPL23, RPS6KC1, LIMS1, ANKRD10, HLA-C, DLGAP3, ATP5F1E, RPL37, ARL15, DCAF7, CMIP, ITPR1
